Gene set: CPC014 VCAP 24H-e0886-10.0
Species: Homo sapiens
Database: Enrichr library LINCS L1000 Chem Pert
Set type: genes differentially expressed after treatment with a drug or compound
Resource: https://clue.io/

Up-regulated or higher (69):
- CFH (complement factor H)
- CCDC144A (coiled-coil domain containing 144A)
- ME2 (malic enzyme 2)
- ATP11B (ATPase phospholipid transporting 11B (putative))
- CFLAR (CASP8 and FADD like apoptosis regulator)
- CCDC6 (coiled-coil domain containing 6)
- HCRTR2 (hypocretin receptor 2)
- CHRM5 (cholinergic receptor muscarinic 5)
- CALM1 (calmodulin 1)
- CLDN8 (claudin 8)
- CHRNA4 (cholinergic receptor nicotinic alpha 4 subunit)
- ANKRA2 (ankyrin repeat family A member 2)
- PRKAG2 (protein kinase AMP-activated non-catalytic subunit gamma 2)
- BUB1 (BUB1 mitotic checkpoint serine/threonine kinase)
- GRM7 (glutamate metabotropic receptor 7)
- DNMT3L (DNA methyltransferase 3 like)
- GABBR1 (gamma-aminobutyric acid type B receptor subunit 1)
- ARHGEF3 (Rho guanine nucleotide exchange factor 3)
- AAGAB (alpha and gamma adaptin binding protein)
- KLHDC2 (kelch domain containing 2)
- GATA4 (GATA binding protein 4)
- ECHS1 (enoyl-CoA hydratase, short chain 1)
- GFAP (glial fibrillary acidic protein)
- PKIG (cAMP-dependent protein kinase inhibitor gamma)
- HLF (HLF transcription factor, PAR bZIP family member)
- JPT2 (Jupiter microtubule associated homolog 2)
- CCR1 (C-C motif chemokine receptor 1)
- ACTL8 (actin like 8)
- BAZ2A (bromodomain adjacent to zinc finger domain 2A)
- APBB2 (amyloid beta precursor protein binding family B member 2)
- CHIC2 (cysteine rich hydrophobic domain 2)
- DAXX (death domain associated protein)
- PIGF (phosphatidylinositol glycan anchor biosynthesis class F)
- LSM14A (LSM14A mRNA processing body assembly factor)
- CST8 (cystatin 8)
- NEU2 (neuraminidase 2)
- C6orf47 (chromosome 6 open reading frame 47)
- BAX (BCL2 associated X, apoptosis regulator)
- HEXA (hexosaminidase subunit alpha)
- ADCYAP1 (adenylate cyclase activating polypeptide 1)
- ATF7IP (activating transcription factor 7 interacting protein)
- EDEM3 (ER degradation enhancing alpha-mannosidase like protein 3)
- EN2 (engrailed homeobox 2)
- CYP2R1 (cytochrome P450 family 2 subfamily R member 1)
- DYNLL1 (dynein light chain LC8-type 1)
- CHEK1 (checkpoint kinase 1)
- ADH5 (alcohol dehydrogenase 5 (class III), chi polypeptide)
- PDE4DIP (phosphodiesterase 4D interacting protein)
- TM4SF1 (transmembrane 4 L six family member 1)
- RBPMS (RNA binding protein, mRNA processing factor)
- BABAM2 (BRISC and BRCA1 A complex member 2)
- PLS1 (plastin 1)
- CXCL11 (C-X-C motif chemokine ligand 11)
- WSB1 (WD repeat and SOCS box containing 1)
- ALOX5AP (arachidonate 5-lipoxygenase activating protein)
- EIF3M (eukaryotic translation initiation factor 3 subunit M)
- CIB2 (calcium and integrin binding family member 2)
- ABCC8 (ATP binding cassette subfamily C member 8)
- ARFIP1 (ARF interacting protein 1)
- HRH3 (histamine receptor H3)
- TRAPPC6A (trafficking protein particle complex subunit 6A)
- GRM4 (glutamate metabotropic receptor 4)
- RASGRF1 (Ras protein specific guanine nucleotide releasing factor 1)
- ADD3 (adducin 3)
- APOE (apolipoprotein E)
- GCFC2 (GC-rich sequence DNA-binding factor 2)
- REX1BD (required for excision 1-B domain containing)
- CLCN7 (Cl-/H+ antiporter 7)
- PROS1 (protein S)

Down-regulated or lower (74):
- ADGRE3 (adhesion G protein-coupled receptor E3)
- ADM (adrenomedullin)
- AKT1 (AKT serine/threonine kinase 1)
- ALDH18A1 (aldehyde dehydrogenase 18 family member A1)
- AMD1 (adenosylmethionine decarboxylase 1)
- ANGPTL4 (angiopoietin like 4)
- APRT (adenine phosphoribosyltransferase)
- ARHGAP26 (Rho GTPase activating protein 26)
- ASGR2 (asialoglycoprotein receptor 2)
- ASH1L (ASH1 like histone lysine methyltransferase)
- ASIC3 (acid sensing ion channel subunit 3)
- ATP8B2 (ATPase phospholipid transporting 8B2)
- BCL6 (BCL6 transcription repressor)
- BRCA2 (BRCA2 DNA repair associated)
- CABIN1 (calcineurin binding protein 1)
- CAPZB (capping actin protein of muscle Z-line subunit beta)
- CCP110 (centriolar coiled-coil protein 110)
- CD164 (CD164 molecule)
- CDKN2D (cyclin dependent kinase inhibitor 2D)
- CETN3 (centrin 3)
- CHD9 (chromodomain helicase DNA binding protein 9)
- CHMP6 (charged multivesicular body protein 6)
- CHRNA2 (cholinergic receptor nicotinic alpha 2 subunit)
- CHRNA4 (cholinergic receptor nicotinic alpha 4 subunit)
- CLK4 (CDC like kinase 4)
- CNOT4 (CCR4-NOT transcription complex subunit 4)
- COBLL1 (cordon-bleu WH2 repeat protein like 1)
- COL10A1 (collagen type X alpha 1 chain)
- CRISP3 (cysteine rich secretory protein 3)
- CRK (CRK proto-oncogene, adaptor protein)
- CTTN (cortactin)
- DUSP3 (dual specificity phosphatase 3)
- EED (embryonic ectoderm development)
- EFHC1 (EF-hand domain containing 1)
- EID1 (EP300 interacting inhibitor of differentiation 1)
- FAM120A (family with sequence similarity 120 member A)
- FAM234B (family with sequence similarity 234 member B)
- FGF14 (fibroblast growth factor 14)
- FOLH1 (folate hydrolase 1)
- GABRE (gamma-aminobutyric acid type A receptor subunit epsilon)
- GNA11 (G protein subunit alpha 11)
- H2AC4 (H2A clustered histone 4)
- HAUS6 (HAUS augmin like complex subunit 6)
- HAUS7 (HAUS augmin like complex subunit 7)
- HLA-DPA1 (major histocompatibility complex, class II, DP alpha 1)
- HLA-DRA (major histocompatibility complex, class II, DR alpha)
- HTR2C (5-hydroxytryptamine receptor 2C)
- ITM2B (integral membrane protein 2B)
- LINC00652 (long independently transcribed non-coding RNA 652)
- MAPRE3 (microtubule associated protein RP/EB family member 3)
- MYL9 (myosin light chain 9)
- NALF2 (NALCN channel auxiliary factor 2)
- NPEPL1 (aminopeptidase like 1)
- PAGR1 (PAXIP1 associated glutamate rich protein 1)
- PHC1 (polyhomeotic homolog 1)
- PKLR (pyruvate kinase L/R)
- PSMG1 (proteasome assembly chaperone 1)
- PTPRA (protein tyrosine phosphatase receptor type A)
- PTPRK (protein tyrosine phosphatase receptor type K)
- RAI14 (retinoic acid induced 14)
- REEP4 (receptor accessory protein 4)
- REEP5 (receptor accessory protein 5)
- RPL39L (ribosomal protein L39 like)
- SHB (SH2 domain containing adaptor protein B)
- SMNDC1 (survival motor neuron domain containing 1)
- SPTAN1 (spectrin alpha, non-erythrocytic 1)
- TADA3 (transcriptional adaptor 3)
- TGFBR2 (transforming growth factor beta receptor 2)
- TNFRSF25 (TNF receptor superfamily member 25)
- TPD52L2 (TPD52 like 2)
- TRAPPC13 (trafficking protein particle complex subunit 13)
- TRPM3 (transient receptor potential cation channel subfamily M member 3)
- TSLIG2 (tRNA splicing ligase complex subunit 2)
- ZBTB3 (zinc finger and BTB domain containing 3)
